Organism: Homo sapiens
Source: Harmonizome dataset Carcinogenome Chemical Perturbation Carcinogenicity Signatures
Set type: small molecule perturbation
Association: gene-small molecule perturbation associations by differential expression of gene following small molecule perturbation
Measurement: gene expression by L1000 assay

Increased expression (17):
SPAG4, PPARG, CCP110, CDCA4, MMP1, MKNK1, ZNF318, ABHD4, COL11A1, CHN1, NR1H2, ETAA1, LAP3, TBPL1, GRB7, PPOX, FZD1

Decreased expression (7):
- RNF167 (ring finger protein 167)
- SLC5A6 (solute carrier family 5 member 6)
- CAB39 (calcium binding protein 39)
- CD81 (CD81 molecule)
- MYO18A (myosin XVIIIA)
- REEP5 (receptor accessory protein 5)
- PRR7 (proline rich 7, synaptic)

Gene list: CRCGN015_MCF10A.WT.HP_24H:K06
dimethoxane 10.98 um perturbation at 24 h in MCF10A.WT.HP (Carcinogenome)
